# Mechanistic Basis Catenin-Tcf7L2-Jmjd6-Myc Overcome GSE145275 1

Organism: Homo sapiens
Source: Enrichr library RNAseq Automatic GEO Signatures Human
Set type: genes differentially expressed between conditions of a GEO RNA-seq study

Up-regulated or higher (250):
PHGDH, BTN3A2, GOSR1, PALM, ID2, SMARCE1, HLA-DPA1, NXN, HSPA9, GPSM1, APOE, LGALS3BP, CERCAM, DDX60, CASC3, RAD23A, GSTM3, B2M, SEC22B, KRT79, HBE1, AKR1C1, GPC4, MED24, TAP1,
NCS1, WI2-1896O14.1, VDAC1, SLC9A7, IK, GALNT10, RIOX2, DOCK6, RPS14, LCP1, BASP1, CLIC2, CBFA2T3, CSF1, APOL1, BECN1, SF3B3, PSMD11, COL23A1, MTUS1, DYSF, HLA-C, CLPTM1L, PITX1, CYFIP2,
AKR1C3, EEF1A1, THEMIS2, PSMD3, S100A10, EPAS1, LARS1, ASB1, CTSW, SDHA, ERAL1, PSMB9, AP2B1, SLC25A39, VAT1, NT5C2, WARS1, ETF1, EFTUD2, PRKCH, APOL6, KIT, PSME3, KIF21A, CMBL,
C12orf75, CTSL, IL33R, ELAVL4, CD68, HLA-DRB3, CD53, PDLIM5, NBPF26, PSMB10, CHMP2A, APOC1, RACK1, SEPTIN8, CCDC127, SERPINE2, ZNF317, LBH, FAF2, NMT1, CD74, RNF130, NETO2, IL9R, LXN,
MT2A, IFI35, TMSB10, APOL4, RXRA, CRIM1, TATDN1, FGF13, BLMH, OPTN, GBP1, RAB27B, ZFP36L2, EXOC3, ACSM3, NEO1, RGS6, RPL27, NMNAT3, HS6ST1, HMOX1, FST, FAM89A, ITGA2B, TMPRSS15,
HLA-B, HBZ, PDCD6, HSPA4, CLU, PRELID1, CSNK1A1, SLC26A2, TRABD2A, MINDY4, SYNJ2, LPXN, TMED9, AARSD1, AKAP12, ERO1A, EZR, JUP, ZIC2, ARHGAP26, NPM1, TRIP13, TAPBP, SKP1, RNF145,
BST2, AC004381.6, GM2A, IRF1, HAPLN3, ITGAX, PSMB3, SQSTM1, CCNG1, SOS1, WDR3, NDUFS6, PSME1, KLHL13, MRC2, LMNA, DHRS9, COA3, SLC16A9, IGFBP4, CTAG2, WARS2, HLA-DPB1, MVP, OAT,
PTTG1, VIM, ICOSLG, CSDE1, IFI30, ITGB7, DHRS2, ACSS1, RPL19, APOC4-APOC2, LMAN2, NMU, ICAM1, DNASE2, RPL23, ZNF266, RAB5C, AIFM2, SLC40A1, GSTO1, ANXA6, SOCS2, ZNF426, CASP1, CENPBD2P,
VOPP1, SLC35A4, BMP6, HLA-F, AHCYL1, DES, DTWD2, CST7, DNAJC7, LPCAT1, EVPL, DHRS3, SLC7A8, TNFAIP2, HLA-A, MRPL45, CCDC50, UBLCP1, GOLM1, HLA-DRA, GTF2IRD1, RPL23AP42, STAT1, SCARB2, PIGS,
CD99, TIMP1, TNFRSF1B, HEPH, LASP1, SPARC, COL2A1, RUMY2, MOV10, CSF2RB, CRABP1, PRF1, PLVAP, VAV2, PDE4DIP, PDXK, TMOD1, AATF, PRDX2, HLA-DRB1, ITGAM, HPGD, ACP3, KCNK1, C19orf33

Down-regulated or lower (250):
AC255361.1, ADAM28, ADGRG1, ADRA1D, ADRA2A, AGAP3, AIF1, AKAP19, AKR1B1, ALDH2, AMMECR1, ANXA3, APBB1IP, APLNR, AQP10, ARF5, ARMC10, ARPC1A, ARRB2, ASMTL, ASRGL1, ATP2A3, ATP6V1F, AXL, BEX1,
BEX4, C2, CALU, CAPZA2, CCDC9B, CCND3, CCRL2, CD226, CD34, CDCP1, CFAP161, CLEC11A, CMPK2, COL1A1, CPA3, CPVL, CRYM, CSMD2, CTDSPL, CTSZ, CUL1, DEK, DLGAP3, DNAJB2, DNAJB6,
DOK4, DPF3, DTNBP1, DUSP10, EBF3, EHD3, ELOVL1, ENC1, ENDOD1, EPB42, EPHB4, ESAM, EVA1C, EXOC3L2, EXOC6B, EZH2, F2R, F2RL2, FADS2, FAM107B, FAXDC2, FBXO25, FCER1A, FGFBP3, FHOD1,
FLCN, FLI1, FSCN1, FUT1, FZD5, GDF3, GFOD1, GIGYF1, GJA5, GLRX3, GMPR, GNB2, GP1BA, GP6, GPHN, GRAP2, GRIN2D, GYPA, GYPB, GYPE, H1-2, HCK, HGF, HMGA2, HTRA3,
ID4, IFRD1, IGFBP5, INKA1, INSIG1, IQCE, IQSEC2, ITGA9, ITGB3, JAM3, KAZN, KCNH2, KCNK6, KCNQ4, KMT2E, LAMB2, LAT2, LCN2, LDLRAD3, LIMA1, LIMK2, LMO2, LOXL3, LRCH4, LRP11,
LRP2, LRRC32, LRRC4B, LRRC61, LRWD1, LST1, LTBP1, LY6G6F, MCC, MCUR1, MEPCE, MEST, MGLL, MKRN1, MMRN1, MOB3C, MPL, MSX1, MYBL2, MYL4, NAV1, NID1, NNMT, NOL7, NOSTRIN,
NPL, NRGN, NRSN2, NT5M, NTRK1, NUP153, ORAI2, P2RY8, P3H3, PADI4, PAK6, PBX1, PCDH17, PEAR1, PECAM1, PHACTR1, PLCH1, PLD6, PLEKHA6, PLEKHA7, PLEKHO1, PNP, POLR2J, POU4F1, PRKAB1,
PRKAR2B, PSTPIP2, PTGS1, PTPRU, PTTG1IP, RAB8A, RASGRP2, RASGRP3, RBM28, RBM38, RECQL5, RELN, REPIN1, RHCE, RHD, RIPOR3, RUNX1T1, S100A16, SAMD14, SASH3, SCARF1, SEC14L5, SELENON, SERPINH1, SIGLEC12,
SLA2, SLC12A9, SLC25A13, SLC25A37, SLC2A9, SLC37A1, SLC4A2, SLC6A9, SP6, SPC25, STARD13, STMN3, SYPL1, TGFB1I1, TGM2, THBD, THBS1, TIMP3, TLNRD1, TM4SF1, TMCC2, TMEM108, TMEM26, TMEM9, TMSB4X,
TMUB1, TNFRSF19, TNPO3, TOP1MT, TRAPPC2L, TRIM10, TRIM15, TRIM24, TSC22D4, TSEN54, TSPAN33, TTYH3, TUBB1, TUBB3, UROD, VARS2, VASH1, VASP, VEGFA, VSIG2, WIPF3, ZBED10P, ZNF282, ZNF385A, ZYX

Study: GSE145275
